Dihydroartemisinin_HepG2/C3A
Homo sapiens, Harmonizome dataset Tahoe Therapeutics Tahoe 100M Perturbation Atlas

Dihydroartemisinin perturbation in HepG2/C3A cell line (Tahoe Therapeutics)

Set type: drug perturbation
Association: gene-drug perturbation associations by differential expression of gene following drug perturbation
Measurement: gene expression by RNA-seq

Increased expression (100):
C3, SERPINA1, SERPINE1, RPL3, SVIL, GPAM, HSP90AB1, APLP2, ITGA2, EEF2, PABPC1, MCL1, SAMD4A, ERRFI1, ITGAV, NKD1, TNS1, DOCK4, FAM107B, MRTFA, HIVEP2, LDHA, TXNRD1, PHLDA1, HSPA9,
VCL, PCBP2, TOP1, EIF4G3, BCL2L1, MYH9, HNRNPA1, ARHGAP9, IGF2BP2, ZFAND3, RPL37A, ARHGEF18, MAP4K4, SMAD3, MACF1, DIAPH1, PLCB1, DSPP, CSGALNACT2, CEMIP2, PSME4, SRRM2, PANK3, PTK2, PLEC,
TCIM, VEGFA, DNAH17, RALGAPA2, RTN4, DSCAM, RPL7, ACSL3, SF3B1, CSNK1A1, PSMD12, PPARD, PTPN12, SPTBN1, NCKAP1, SMCHD1, JMJD1C, SYNE1, CNOT1, RAI14, OPTN, SNX9, HNRNPR, SKIL, DDX39B,
CTNNB1, TPM4, SFPQ, WAC, TNFAIP3, BCAR3, TRIM24, TNS3, RPS12, HNRNPDL, JAK1, ENAH, EIF4G2, AP1G1, PTBP3, PAWR, DSTN, EXT1, FLNA, TNFRSF21, SPSB1, ABCA5, PPP3CA, GOLGA4, EIF4B

Decreased expression (100):
- IGF2 (insulin like growth factor 2)
- FBF1 (Fas binding factor 1)
- APOB (apolipoprotein B)
- FN1 (fibronectin 1)
- MT2A (metallothionein 2A)
- EML4 (EMAP like 4)
- TRIM26 (tripartite motif containing 26)
- MAML2 (mastermind like transcriptional coactivator 2)
- CP (ceruloplasmin)
- SCD (stearoyl-CoA desaturase)
- HSPA5 (heat shock protein family A (Hsp70) member 5)
- RRBP1 (ribosome binding protein 1)
- GMDS (GDP-mannose 4,6-dehydratase)
- FRMD5 (FERM domain containing 5)
- TF (transferrin)
- EHBP1 (EH domain binding protein 1)
- GPC3 (glypican 3)
- TM4SF1 (transmembrane 4 L six family member 1)
- RNF213 (ring finger protein 213)
- HSP90B1 (heat shock protein 90 beta family member 1)
- ACSL4 (acyl-CoA synthetase long chain family member 4)
- FNDC3B (fibronectin type III domain containing 3B)
- TFPI (tissue factor pathway inhibitor)
- APOE (apolipoprotein E)
- PTPRM (protein tyrosine phosphatase receptor type M)
- ROCK2 (Rho associated coiled-coil containing protein kinase 2)
- GAPDH (glyceraldehyde-3-phosphate dehydrogenase)
- APOA1 (apolipoprotein A1)
- DST (dystonin)
- ZBTB20 (zinc finger and BTB domain containing 20)
- AMBP (alpha-1-microglobulin/bikunin precursor)
- NPAS2 (neuronal PAS domain protein 2)
- DDIT4 (DNA damage inducible transcript 4)
- TMSB10 (thymosin beta 10)
- ITIH2 (inter-alpha-trypsin inhibitor heavy chain 2)
- ATP10A (ATPase phospholipid transporting 10A (putative))
- STAT1 (signal transducer and activator of transcription 1)
- FMNL2 (formin like 2)
- SCN9A (sodium voltage-gated channel alpha subunit 9)
- AHSG (alpha 2-HS glycoprotein)
- NPR2 (natriuretic peptide receptor 2)
- TPT1 (tumor protein, translationally-controlled 1)
- TIMP1 (TIMP metallopeptidase inhibitor 1)
- H1-0 (H1.0 linker histone)
- PLOD2 (procollagen-lysine,2-oxoglutarate 5-dioxygenase 2)
- RAPGEF5 (Rap guanine nucleotide exchange factor 5)
- APOA2 (apolipoprotein A2)
- CHST15 (carbohydrate sulfotransferase 15)
- FARP1 (FERM, ARH/RhoGEF and pleckstrin domain protein 1)
- GRK3 (G protein-coupled receptor kinase 3)
- NDRG1 (N-myc downstream regulated 1)
- CALD1 (caldesmon 1)
- RPLP1 (ribosomal protein lateral stalk subunit P1)
- CALR (calreticulin)
- HMGA2 (high mobility group AT-hook 2)
- SOX6 (SRY-box transcription factor 6)
- MATN3 (matrilin 3)
- ADGRG6 (adhesion G protein-coupled receptor G6)
- RPL35A (ribosomal protein L35a)
- GLG1 (golgi glycoprotein 1)
- KDM3A (lysine demethylase 3A)
- RPL23 (ribosomal protein L23)
- APOH (apolipoprotein H)
- PLA2G2A (phospholipase A2 group IIA)
- STK17A (serine/threonine kinase 17a)
- PDGFB (platelet derived growth factor subunit B)
- EPCAM (epithelial cell adhesion molecule)
- SLC16A3 (solute carrier family 16 member 3)
- TMEM123 (transmembrane protein 123)
- MAGI2 (membrane associated guanylate kinase, WW and PDZ domain containing 2)
- DOK6 (docking protein 6)
- ATP1B1 (ATPase Na+/K+ transporting subunit beta 1)
- FAM13A (family with sequence similarity 13 member A)
- UTRN (utrophin)
- GPC6 (glypican 6)
- PHF21A (PHD finger protein 21A)
- UBE2D2 (ubiquitin conjugating enzyme E2 D2)
- TCF12 (transcription factor 12)
- HNRNPU (heterogeneous nuclear ribonucleoprotein U)
- C5 (complement C5)
- PTPRK (protein tyrosine phosphatase receptor type K)
- ARL6IP1 (ARL6 interacting reticulophagy regulator 1)
- PEG10 (paternally expressed 10)
- FTL (ferritin light chain)
- ARHGAP18 (Rho GTPase activating protein 18)
- GNAS (GNAS complex locus)
- ARF1 (ARF GTPase 1)
- IFRD1 (interferon related developmental regulator 1)
- SELENOP (selenoprotein P)
- STAU1 (staufen double-stranded RNA binding protein 1)
- DDX5 (DEAD-box helicase 5)
- ZFHX3 (zinc finger homeobox 3)
- NIPBL (NIPBL cohesin loading factor)
- BPIFB2 (BPI fold containing family B member 2)
- KDM4B (lysine demethylase 4B)
- SYN3 (synapsin III)
- ZMYND8 (zinc finger MYND-type containing 8)
- PARP14 (poly(ADP-ribose) polymerase family member 14)
- CNKSR3 (CNKSR family member 3)
- SUPT3H (SPT3 homolog, SAGA and STAGA complex component)
